# TBX3 SHRNA HFF HUMAN GSE76572 RNASEQ UP

Organism: Homo sapiens
Source: ChEA3 benchmark signatures
Content: genes that go up after a single transcription factor is knocked out, knocked down or overexpressed (GEO study)

Genes (364):
ABL1, ABL2, ACTB, ACTG1, ACTN1, ADAM10, ADAMTS1, ADM, AFF4, AGRN, AHNAK2, AJUBA, AKR1B1, AKT1, ALDOA, AMOTL2, ANKRD11, ANKRD28, ANXA6, AP1B1, ARF1, ARHGDIA, ARHGEF17, ASCC3, ASXL1,
ATF3, ATP13A3, ATP2A2, ATP2B1, ATP6V0C, ATP6V1B2, ATXN2L, AXL, BCAR1, BCAT1, BCL2L1, BCL9L, BRD2, BST2, BZW1, CAMK2D, CAMSAP2, CAPN1, CAPRIN1, CAPZA1, CASP3, CCDC80, CCND1, CCNG1, CD164,
CD248, CD276, CDC42EP1, CDKN1A, CEP170B, CFLAR, CHPF, CIC, CITED2, CLCN7, CLDN1, CLIC4, CLPTM1, CNOT12, COL1A1, COL7A1, COLGALT1, CORO1C, CSNK1A1, CSPG4, CTSB, CTTN, CXCL8, DAB2, DBN1,
DDX21, DENND4B, DKK1, DLEC1, DSP, DTX3L, DUSP12, DYNC1H1, E2F7, EEF2, EGLN2, EHD2, EIF3CL, EIF4G1, EIF4H, EIF5A, EIF6, ELK3, ELL2, EMP1, ENC1, ENG, ENO1, EPAS1, EPG5,
EPHA2, ERLN, ESM1, ETS1, FBRS, FLII, FLNA, FLNB, FLNC, FNDC3A, FOSL1, FOSL2, FRMD6, FSCN1, FTH1, FTL, G6PD, GADD45A, GAPDH, GCN1, GDF15, GNB2, GPC1, GPR176, GREM1,
GRN, GSPT1, GTF2I, H3-3B, HEG1, HELZ2, HIF1A, HLA-A, HLA-C, HLA-E, HMGA1, HMOX1, HNRNPU, HSF1, HSP90AB1, HSPA8, HSPA9, HSPG2, IARS1, ICAM1, IFI16, IFI6, IFIH1, IFIT2, IFITM1,
IGFBP3, IL6ST, IL7R, INF2, IPO7, IRAK1, IRF7, ISG15, ITGA2, ITGA5, ITGA6, ITPR3, ITPRIP, IVNS1ABP, JMJD1C, JUN, KCNQ5, KIFC3, KITLG, KLF6, KMT2D, LAP3, LATS2, LGALS3BP, LMNA,
LOX, LRP10, LRRC41, LTBP2, LY6E, MBNL1, MDM2, MED13, MED15, MET, METAP1, MFSD12, MGRN1, MICAL2, MINK1, MMP14, MMP3, MSN, MT-ATP6, MT-CO1, MT-CYB, MT-ND1, MT-ND2, MT-ND4, MT-ND5,
MT-ND6, MTRNR2L12, MTRNR2L8, MVP, MYD88, MYH9, NAA50, NABP1, NAPSA, NAV3, NBPF10, NCKAP1, NCLN, NCOR2, NECTIN2, NEDD4, NFIC, NIBAN2, NME1-NME2, NOTCH2, NPIPA1, NPIPB5, NPPC, NR1D1, NR3C1,
NT5E, OAS2, OAS3, OASL, OGFRL1, PAK2, PALM2AKAP2, PARP10, PARP14, PDE4DIP, PDXK, PFN1, PGAM4, PHLDA1, PHLDA3, PIEZO1, PKD1, PKD1P5, PKD1P6, PKM, PLBD2, PLEC, PLEKHB2, PLEKHM1, PLEKHM2,
PLK2, PLSCR1, PLXNB2, PML, PNPLA6, POLR2A, PPP1R12A, PPP1R15A, PRRC2A, PRRC2B, PSMC1, PSMD2, PTBP1, PTBP3, PTP4A1, RAD23B, RAI14, RANGAP1, RB1CC1, REPIN1, RGMB, RHOA, RIGI, RIPOR1, RNF213,
RNF40, ROCK1, RPL8, RPLP0, RPS2, RRM2B, RRP12, RSAD2, SAMD9, SAMD9L, SBF1, SBNO2, SCRIB, SEC61A1, SERPINE2, SH3BP4, SHC1, SHMT2, SIPA1L3, SLC16A3, SLC30A1, SLC39A13, SLC39A14, SLC3A2, SLC4A2,
SLC7A1, SLC7A11, SLC7A5, SLFN5, SMN2, SMTN, SMURF2, SNRNP70, SOAT1, SOD2, SPARC, SPHK1, SPTBN1, SQSTM1, SRRM2, SSR1, SSR3, SSTR1, STAT1, STAT2, STAT3, STOM, STRN4, SUPT6H, SYNCRIP,
TAPBP, TBC1D2, TGFBR2, TLN1, TMBIM6, TMEM47, TNFAIP3, TNFRSF10B, TNRC18, TOR4A, TRIM14, TRIO, TTYH3, TUBB6, TXNIP, TXNRD1, TYMP, UBC, UBE2D3, UBQLN1, UBR4, UBXN6, UNC93B1, UPF1, USP22,
USP32, USP36, VARS1, VEGFC, VIM, WARS1, WASHC2A, WDR1, XPC, YWHAE, YWHAG, YWHAZ, ZC3H7B, ZNFX1
